Organism: Homo sapiens
Source: Enrichr library LINCS L1000 Chem Pert
Set type: genes differentially expressed after treatment with a drug or compound
Resource: https://clue.io/

Up-regulated or higher (49):
ADH5, ALDOB, ANKRD12, APOE, ARHGAP28, BSPRY, C5, CA12, CALCRL, CCL25, CD81, CEP97, CFH, CLN3, COL11A2, CRTC3, CRY2, CYLD, DICER1, DPM2, DTL, ELAC2, EML3, EP300, ERG28,
ERGIC3, FOXC2, GNG11, HSP90B1, HSPH1, IGHM, KLHL21, LYRM1, MELK, NOTCH1, NPR2, NQO2, NREP, PLXNA1, PRCP, PTK2B, RFX1, RPL18, SLC30A10, SLC38A7, SMC1A, SOX11, SYNGR3, ZNF586

Down-regulated or lower (16):
- ARPC2 (actin related protein 2/3 complex subunit 2)
- ASMT (acetylserotonin O-methyltransferase)
- B4GALT7 (beta-1,4-galactosyltransferase 7)
- BIRC3 (baculoviral IAP repeat containing 3)
- CENPS (centromere protein S)
- GNPAT (glyceronephosphate O-acyltransferase)
- HNRNPH2 (heterogeneous nuclear ribonucleoprotein H2)
- KAZALD1 (Kazal type serine peptidase inhibitor domain 1)
- KLHL22 (kelch like family member 22)
- MTERF3 (mitochondrial transcription termination factor 3)
- PPP2R5D (protein phosphatase 2 regulatory subunit B'delta)
- SMNDC1 (survival motor neuron domain containing 1)
- ZNF783 (zinc finger protein 783)
- ZNF79 (zinc finger protein 79)
- ZNHIT2 (zinc finger HIT-type containing 2)
- ZNHIT6 (zinc finger HIT-type containing 6)

Gene list: CPC013 VCAP 6H-bg fa 0953-10.0
